# 0297417-0002B-6900

Organism: Homo sapiens
Source: Enrichr library Old CMAP
Set type: genes differentially expressed after treatment with a drug or compound
Resource: http://www.broadinstitute.org/cmap/

Up-regulated or higher (100):
- LYST (lysosomal trafficking regulator)
- PSD3 (pleckstrin and Sec7 domain containing 3)
- SLC9D1 (solute carrier family 9 member D1)
- SLC25A16 (solute carrier family 25 member 16)
- RARG (retinoic acid receptor gamma)
- MAP2K3 (mitogen-activated protein kinase kinase 3)
- DEPTOR (DEP domain containing MTOR interacting protein)
- CALHM2 (calcium homeostasis modulator family member 2)
- MATCAP2 (microtubule associated tyrosine carboxypeptidase 2)
- COPA (coat protein complex I subunit alpha)
- CALM1 (calmodulin 1)
- TSC22D3 (TSC22 domain family member 3)
- IRS2 (insulin receptor substrate 2)
- NR3C1 (nuclear receptor subfamily 3 group C member 1)
- KLF2 (KLF transcription factor 2)
- TRIM23 (tripartite motif containing 23)
- PAFAH2 (platelet activating factor acetylhydrolase 2)
- MYL4 (myosin light chain 4)
- LOC100288939
- ZNF589 (zinc finger protein 589)
- TCTN2 (tectonic family member 2)
- APOM (apolipoprotein M)
- MED14 (mediator complex subunit 14)
- TMED2 (transmembrane p24 trafficking protein 2)
- TMT1A (thiol methyltransferase 1A)
- PDE4DIP (phosphodiesterase 4D interacting protein)
- SNAP23 (synaptosome associated protein 23)
- INO80D (INO80 complex subunit D)
- STON1 (stonin 1)
- RPAP1 (RNA polymerase II associated protein 1)
- APP (amyloid beta precursor protein)
- KLHL24 (kelch like family member 24)
- DTNA (dystrobrevin alpha)
- PHF3 (PHD finger protein 3)
- DUSP6 (dual specificity phosphatase 6)
- FOXJ3 (forkhead box J3)
- PNRC1 (proline rich nuclear receptor coactivator 1)
- PTPRCAP (protein tyrosine phosphatase receptor type C associated protein)
- ANXA2P3 (annexin A2 pseudogene 3)
- SMPD2 (sphingomyelin phosphodiesterase 2)
- ZSCAN32 (zinc finger and SCAN domain containing 32)
- MXD4 (MAX dimerization protein 4)
- H2BC17 (H2B clustered histone 17)
- VGF (VGF nerve growth factor inducible)
- GTF3C2 (general transcription factor IIIC subunit 2)
- SAT1 (spermidine/spermine N1-acetyltransferase 1)
- BTG1 (BTG anti-proliferation factor 1)
- ZMYM6 (zinc finger MYM-type containing 6)
- MAFF (MAF bZIP transcription factor F)
- NKX3-2 (NK3 homeobox 2)
- OGFR (opioid growth factor receptor)
- MDM2 (MDM2 proto-oncogene)
- TFDP2 (transcription factor Dp-2)
- TNFAIP3 (TNF alpha induced protein 3)
- N4BP2L2 (NEDD4 binding protein 2 like 2)
- HTR4 (5-hydroxytryptamine receptor 4)
- UBE3A (ubiquitin protein ligase E3A)
- KLF7 (KLF transcription factor 7)
- CCNG2 (cyclin G2)
- RPGR (retinitis pigmentosa GTPase regulator)
- CALCOCO1 (calcium binding and coiled-coil domain 1)
- APLP2 (amyloid beta precursor like protein 2)
- OASL (2'-5'-oligoadenylate synthetase like)
- SGCG (sarcoglycan gamma)
- GRB7 (growth factor receptor bound protein 7)
- LGALS8 (galectin 8)
- NDST1 (N-deacetylase and N-sulfotransferase 1)
- RABEP1 (rabaptin, RAB GTPase binding effector protein 1)
- AFAP1 (actin filament associated protein 1)
- KLF6 (KLF transcription factor 6)
- CCDC85C (coiled-coil domain containing 85C)
- LOC100131532 (uncharacterized LOC100131532)
- STK16 (serine/threonine kinase 16)
- ATOSB (atos homolog B)
- NFKBIA (NFKB inhibitor alpha)
- QPCTL (glutaminyl-peptide cyclotransferase like)
- CD44 (CD44 molecule (IN blood group))
- ZSCAN31 (zinc finger and SCAN domain containing 31)
- APOLD1 (apolipoprotein L domain containing 1)
- BIK (BCL2 interacting killer)
- TBC1D4 (TBC1 domain family member 4)
- SCAMP1 (secretory carrier membrane protein 1)
- IRF2BP1 (interferon regulatory factor 2 binding protein 1)
- TANK (TRAF family member associated NFKB activator)
- INPP4A (inositol polyphosphate-4-phosphatase type I A)
- DSCAM (DS cell adhesion molecule)
- WHR1 (winged helix repair factor 1)
- PAIP2B (poly(A) binding protein interacting protein 2B)
- NEDD9 (neural precursor cell expressed, developmentally down-regulated 9)
- NUMA1 (nuclear mitotic apparatus protein 1)
- GNA13 (G protein subunit alpha 13)
- PDK2 (pyruvate dehydrogenase kinase 2)
- PTGES (prostaglandin E synthase)
- LRRC17 (leucine rich repeat containing 17)
- IKZF1 (IKAROS family zinc finger 1)
- DCTN1 (dynactin subunit 1)
- CHMP1B (charged multivesicular body protein 1B)
- TRIM14 (tripartite motif containing 14)
- HSD17B11 (hydroxysteroid 17-beta dehydrogenase 11)
- CYP3A4 (cytochrome P450 family 3 subfamily A member 4)

Down-regulated or lower (100):
ZNF787, MCM10, CLEC16A, ANKEF1, PCOLCE2, NACC2, NECAP1, UTP20, C1GALT1, FN3KRP, EPN3, ARMCX5, POLA2, AXIN1, AKIP1, SLC2A6, AATF, CNR2, PPID, CCNE2, DRC8, CLDN9, CDT1, LGALSL, TRAPPC14,
ATP8B2, CCDC47, CTPS1, P2RY2, PP14571, TRMU, SEH1L, DGAT1, POLE, RAB11FIP5, SLC29A2, CDC6, FPGS, PPP2R2D, DDX42, SPATA2L, RGS19, LRP3, LRRC49, RCL1, SLC16A6, HIRA, E2F1, TNFRSF12A, DTL,
FOXD1, SPC25, CCNE1, FBXO46, ZNF692, MAST3, TLCD3A, THAP4, PACSIN3, EMG1, PCNA, C6orf47, SFT2D2, OPA3, RIBC2, PAQR4, SLC20A2, FHOD1, SLC38A10, H4C4, B4GALNT1, LOC100288413, TMSB15B, MNS1, LOC100288007,
TNS2, RFWD3, POLE2, HSPA14, MCM3, CEBPA, HSD17B1, SPAG1, SOBP, TMEM168, CDK3, NRSN2, MCMBP, C5, OGDH, TIPIN, ZC3H12A, PHLDA2, CHAF1B, DGKZ, FSD1, GINS4, PIN1, PMM2, HSPA2
